Organism: Homo sapiens
Source: Enrichr library RNAseq Automatic GEO Signatures Human
Set type: genes differentially expressed between conditions of a GEO RNA-seq study

Up-regulated or higher (250):
DENND3, DUSP14, MTARC1, TAF4B, SETD7, SLCO4A1, IL17D, SLC25A6, MAL2, ATP6V1B1, CYP2S1, WDR3, TMPRSS13, PERP, SERPINB13, EMP1, TFRC, THEM6, KCNH3, EXT1, SLIT2, CLU, CNTNAP2, FAM184B, MYO5B,
LAPTM4B, SACK1H, KLK5, KIFC2, MYC, DERL1, GPD1L, ZFY, GRIP1, OGFRL1, CTH, RNF139, FAM91A1, IDI1, ASS1, TP63, NAT10, PUS7, LY6K, TPRG1, PLD6, RSL1D1, HID1, DDX21, TAF2,
GLDC, MPP7, GCSHP5, TOP1MT, MAP9, TMEM131L, FZD5, S100A6, KIAA0040, HOXA10, PCCB, AUTS2, PDLIM1, MAPK13, TCEAL4, ZNF696, ZNF7, DLL1, ZNF704, TRIML2, NPM3, SCD5, EFR3A, LRRC8B, BTBD3,
TXLNGY, RAPGEFL1, RIOX2, RPS4Y1, SMARCD2, FZD6, DUSP5, ABCA12, ZBED1, MAT2A, MEST, RIMS2, DSC3, GM2A, FAP, VGLL1, INPP4B, SORD2P, GGT6, PUM3, FARP1, CNTN1, IQANK1, MTBP, COA7,
CYB5R1, PPP1R14C, CFAP97, TBC1D4, TXLNG, WASHC5, CD99, TRIM29, BCAT1, IL12RB2, SERPINB7, PDCD11, MACC1, EHF, ZNF252P, ZHX2, DDX3Y, SMPDL3A, AKAP17A, IL18, C1orf21, FGFR2, POLR3G, WDR91, MREG,
GLB1L2, EXOSC4, UTY, SLC29A3, SMOC2, ABLIM1, DAPK1, KLHL13, ANK3, MRPL13, SMO, RAD21, RAB7B, AGPAT3, ERVMER34-1, STK26, USP9Y, KRT13, RNF144B, APBA2, UTP23, NDUFB9, EPB41L1, FOXF2, KDM5D,
CCND1, PRKY, KRT4, LRATD1, SLC16A9, WNT10A, EDARADD, SIAH2, HOXA9, EIF1AY, CHRAC1, SLC6A15, COL18A1, KIAA0930, FABP5, AGO2, CLIC3, SYBU, DMD, CADM4, FAM89A, WNT5A, NES, AIF1L, PSTPIP2,
SESN3, CHML, ASAP1, ITGA4, GJA1, LRPPRC, AMOTL2, CXADR, RNF125, NRG1, TRAPPC9, PITX2, LRATD2, B4GALNT4, RTN4RL1, GALNT18, NIPAL4, SPRY4, ZNF736, ELOVL7, RPL8, PRXL2A, TGFBRAP1, GRINA, POLR1B,
SEMA3D, SAMD4A, DUSP9, RNASET2, FERMT1, CSTA, CERS4, SQLE, NOLC1, MYCL, SLC6A11, FXYD3, PARD6G, CRACR2A, CFAP251, ESRP2, MAF1, PSAPL1, TBC1D30, A2ML1, IGF2, PIWIL1, CYC1, IQCB1, AMD1,
NCKAP5, PUF60, CYRIB, PDPN, SINHCAF, GEMIN5, SORD, TOM1L2, TYW2, C8orf33, MGMT, ACTG1, TATDN1, LRRC7, PTPN13, EIF3H, FZD7, ZNF618, GPNMB, MOCS1, PTK2, SYNGR2, SAMD12, TRIB1, NOP56

Down-regulated or lower (250):
AASS, ABHD2, ABI3BP, ABTB2, ACAP1, ACOT4, ACTA2, ADGRL3, AFAP1L1, AMOT, ANKMY2, ANLN, ANXA6, APOE, ARFRP1, ARHGAP24, ARHGEF40, ARMCX2, ARRDC3, ATP8B2, ATP8B3, AXL, B3GNT7, BACE1, BGN,
BHLHE41, BIRC3, BNIP3L, C3, CA9, CCBE1, CCDC88A, CD70, CDKN1C, CEP250, CIT, CLMP, CNRIP1, COL1A1, COL1A2, COL5A1, COL6A1, COL8A1, CRACDL, CREB3L1, CRIP1, CTSC, CYP1B1, DAGLB, DBNL,
DCLK1, DCN, DDX60, DEPP1, DIRAS3, DPP4, DPY19L1, DPYSL2, DPYSL3, DYSF, EEF1A1P5, ELFN2, EMP3, ENO2, EPHA3, EVI5, EYA4, FAM131A, FAM167A, FAM43A, FAT4, FBN1, FCGRT, FHL1, FIGNL1,
FKBP9, FOXG1, FSCN1, GALC, GALNT10, GAS1, GDF6, GFPT2, GLI3, GNA12, GPR4, GPSM3, GREM1, H1-0, H2AZ2, HEPHL1, HERPUD2, HHIP, HIBADH, HIF3A, HIP1, HIPK2, HIVEP2, HMGA2, HUS1,
HYCC1, IDH2, IGFBP4, IL33R, INTS15, IRF9, ITGA1, ITGA10, ITGA5, ITGB3, ITGB6, ITGB8, ITPR2, KBTBD2, KDELR2, KLHL4, LAMA4, LEF1, LHFPL2, LIX1L, LOX, LOXL2, LPCAT4, LPXN, MACROH2A2,
MAD1L1, MAGED1, MALL, MAP1B, MCAM, MEIS2, MICALL2, MLPH, MMD, MME, MMP14, MMP19, MRPS24, MTCO2P12, MUC1, NACAD, NAV1, NCF2, NECTIN3, NFIC, NFIX, NGEF, NHERF2, NID1, NNMT,
NR1D1, NRCAM, NREP, NRP1, OGDH, ORAI3, P3H3, PBX1, PCDHGC3, PCLO, PDCD1LG2, PDE6D, PER3, PGM1, PHF1, PLAGL1, PMEPA1, PNRC1, POFUT4, POLM, PRKCA, PTGFR, PTPRB, PURB, RAC1,
RAC2, RAPH1, RELB, RFX7, RGL1, RGMA, RGS17, RPS6KA2, RUNX2, RUNX3, S1PR3, SARDH, SCRN1, SEPTIN6, SEPTIN7, SERPINA1, SERPINB6, SERPING1, SFRP1, SIPA1, SLC12A7, SLC27A3, SLC37A2, SLC39A8, SLCO2A1,
SLFN11, SLPI, SORBS2, SOX9, ST3GAL2, STARD3NL, STING1, STK17A, STMN3, SUN1, SUSD3, SUSD5, SV2A, SYDE1, SYN1, SYT14, TAF7, TBC1D8, TBX18, TCEA3, TCF19, TEAD2, TEF, TENT5A, TFCP2,
TGFB1I1, TGFBI, TGFBR3, TIMP1, TMEM106B, TNFRSF6B, TNKS, TNS2, TNS3, TP53I3, TRIB2, TRIM16L, TWIST1, TXNIP, UBE2S, UNC13D, URGCP, USP44, VCAN, VIM, VPS35L, WFDC2, YKT6, ZBTB38, ZEB2

Set: Folate Chromosomal Instability Higher GSE103044 2
Study: GSE103044
